Egr1 Tet1 Frontal Cortex GSE108750 1
Mus musculus, Enrichr library RNAseq Automatic GEO Signatures Mouse

Study: GSE108750
Set type: genes differentially expressed between conditions of a GEO RNA-seq study

Up-regulated or higher (250):
2810021J22Rik, 9330151L19Rik, A530016L24Rik, A930018M24Rik, AC152063.15, Ache, Acta1, Actn1, Adam19, Adamts4, Akap6, Ankrd45, Apold1, Arl4d, Arl5b, Armc2, As3mt, Atl1, Barx2, BC048546, Bmal1, Bmp1, Btg2, Cacna1e, Cadps2,
Cav2, Ccdc162, Ccdc184, Ccdc39, Ccdc88c, Ccn1, Cd200, Cd24a, Cd59a, Cd93, Cdkl2, Cdkn1a, Chl1, Clock, Cnbd2, Coch, Col4a1, Col6a2, Cplx3, Crb2, Crym, Ctxnd1, Cxadr, Cyp2a5, Cyp51,
Cyria, D830030K20Rik, Deptor, Dhrs7, Dnah5, Dnmt3a, Dpy19l1, Dusp1, Dusp6, Efnb2, Egr1, Egr2, Egr3, Egr4, Elmod1, Eml6, Enpp6, Erdr1x, Evpl, Fa2h, Fam163b, Fam217a, Fam43b, Fnbp1l, Fos,
Fosb, Fosl2, Foxn3, Foxo6, Fzd3, Gabrg3, Gadd45b, Gdap1, Glce, Gm12258, Gm12892, Gm13331, Gm13394, Gm13835, Gm21748, GM21860, Gm28438, Gm28455, Gm4294, Gm7293, Gm7336, Gm8797, Gpr101, Gpr158, Gpr68,
Grem2, Grm1, Grm7, Gsn, Ngb, Gucy1a1, Has1, Helz2, Henmt1, Hhatl, Hmgcr, Hmgcs2, Homer1, Cpd, Hspa12a, Ier2, Igf2r, Ighg2c, Jun, Kcng1, Kcnh1, Kcns1, Kcns2, Kctd14, Kdm7a,
Klf10, Klf2, Klhl2, Klhl33, Klhl7, Klhl8, Klk6, Krt12, L1cam, L3hypdh, L3mbtl1, Ldb3, Ldhd, Lratd2, Lsm11, Mcmdc2, Me3, Met, Mgat5, Mid1, Mllt11, Mtcl1, Nab2, Nap1l1, Ncapg,
Ndn, Nefm, Nin, Nipal3, Nmral1, Nnt, Noct, Npas4, Nptx2, Nr4a1, Nr4a3, Nrbp2, Nrip3, Ntn5, Nufip2, Nup155, Oxtr, Papln, Pcdhac1, Pcdhb6, Pcdhb7, Pcdhga12, Pcdhga3, Pcdhga6, Pcdhgb8,
Pcdhgc5, Pde4d, Pdzrn3, Pgam1-ps2, Pgam2, Plcxd2, Plk3, Plp1, Plppr4, Pnma3, Pnma8c, Ppp1ccb, Prdm4, Prune2, Pxdn, Pygl, Rab26, Rab39b, Rec8, Rflnb, RP24-77E13.10, Rpl10a-ps1, Rpl15-ps3, Rps6ka3, Rps6ka5,
Rps7, Rybp, Sacs, Serpina3h, Sertad4b, Sfxn3, Skil, Slc16a1, Slc17a6, Slc22a3, Slc38a6, Snapc1, Snhg11, Sos1, Sstr2, St8sia3, Stard4, Strn, Syt2, Tamalin, Tbata, Tdg-ps, Tdg-ps2, Tdp1, Tdrd1,
Tekt5, Tet1, Tfr2, Thbs4, Tmed8, Tmem196, Tmem72, Trbc2, Trib1, Trim66, Tsnax, Tspan2, Ugt8a, Usp15, Uty, Vat1l, Vmn2r29, Xkr7, Zbtb34, Zdbf2, Zdhhc15, Zfp125, Zfp667, Zfp709, Zfp783

Down-regulated or lower (250):
Bok, Akr1b10, Stac2, Ndrg2, Mrpl55, Gm7993, Tcp11l1, AI464131, Igtp, Mapk12, Vsir, mt-Cytb, Amd2, Lrrc17, Entpd4b, Uba52rt, Plac9, Wnt10a, Eya1, Idh2, Cx3cr1, C1qa, Gm16867, Zcchc24, Lamtor3l,
Pcdhgb6, Kif5a, Slc6a20a, Gm3383, Atf4, Neurl1a, Dbi, Rapgef4, Gm42715, Hif3a, Clmn, Fth1, Fgfr3, Gm14419, Sult1a1, Fcer1g, Ly6c1, Cyp2d22, Git1, Rpl37, Hba-a2, Kiss1, Kirrel2, Pcdhgb4, Cldn10,
Rps8, Rps28, C1qc, Rpl36, Ezr, Gm14325, Fam107a, Gm14295, Gm3411, Itgam, Aif1, Rpl41, Tnfrsf1a, Gm6123, Zfpm1, Comt, Gstm1, Plcd3, Nbl1, Fads1, mt-Nd1, Eno1b, Rpl38, Rps7-ps3, Acer2,
Irgm2, Gm14305, Gm10406, Rpl37a, Mpeg1, Ahnak, Smox, mt-Nd5, Ddn, Paqr5, Gm20458, Rpl35a, Klf15, Gm2026, Clu, Wipf3, Rasgrf1, Tmem119, Plch2, Gm12671, Kazald1, Ndufa2, Abcc4, Rpl15-ps2, Tns2,
Pon2, Gm3264, Acadl, Gm10359, Lyz2, Vegfb, Rpl26, Sgms1, Cd74, Rtraf-ps, Hepacam, Tgfbr1, Ptgds, Trem2, Rassf2, Smim1, Laptm5, mt-Co1, mt-Nd2, Ciart, Psat1, Prodh, Aldoc, Tns1, Rps21,
Gli2, Acot11, Slc7a5, Rpl15-ps6, Cpt1a, Gm7367, Btbd17, mt-Co2, Zfp971, Tfcp2l1, Rpl30, Epas1, Axl, Nek7, Angptl2, Atp10a, Hspb1, Csrp1, Selplg, Flt1, Rpl28-ps1, Atp13a5, Spg7, Apoe, Rpl36a,
Thrsp, Sdc4, Gpt2, Ephx1, Rplp1, Ctss, Rin2, Pfdn2, Nwd1, mt-Co3, Oaf, mt-Nd4, Or2ak4, Crot, Dzip1, B230217C12Rik, Sft2d2, Mtrnr2l7, mt-Nd3, Gjb6, Cables1, mt-Nd4l, Per3, Hsf4, Pcdhb9,
Nupr1, Cspg4, Dcxr, Gm14326, Hba-a1, Gm4724, 2210418O10Rik, Abhd17a, Scd1, C1qb, Abcb1a, Gm2974, Tmem176a, Hexb, Serpina3n, Itgb5, Gstt1, Entpd4, Rps20, Gm3373, Cxcl14, Tyrobp, Zfp966, mt-Atp6, Trim17,
Gm3194, Vip, Cyp4f15, Fcgrt, Gm14410, Csf1r, Sox18, Gm3558, Selenoo, Slc2a1, Glul, Paqr8, Smim3, mt-Nd6, Tlcd1, Mfge8, Adi1, mt-Atp8, Drap1, Rpl10a, Rps15, Tfrc, Gm14296, Rpsa, Rnase4,
Htra1, Rplp0, Scrt1, Rpl31, Ddo, Rpl13, Gm4631, Mfsd2a, Cbs, Ahcyl, Ifit3, Pdgfra, Lair1, Zfp973, Prr5, Gm2956, Gm14421, Mertk, Cfh, Zfp970, Tmem181b-ps, Gm9843, Dbp, Gm5537, Fam163a
